CPC006 A375 6H-methylene blue-10.0
Homo sapiens, Enrichr library LINCS L1000 Chem Pert

Set type: genes differentially expressed after treatment with a drug or compound
Resource: https://clue.io/

Up-regulated or higher (21):
- ARIH1 (ariadne RBR E3 ubiquitin protein ligase 1)
- BMP10 (bone morphogenetic protein 10)
- C1orf35 (chromosome 1 open reading frame 35)
- CCR9 (C-C motif chemokine receptor 9)
- CLDN15 (claudin 15)
- CMAS (cytidine monophosphate N-acetylneuraminic acid synthetase)
- CPN2 (carboxypeptidase N subunit 2)
- CYP51A1 (cytochrome P450 family 51 subfamily A member 1)
- ERG (ETS transcription factor ERG)
- HSD17B11 (hydroxysteroid 17-beta dehydrogenase 11)
- KARS1 (lysyl-tRNA synthetase 1)
- L1CAM (L1 cell adhesion molecule)
- LAMB4 (laminin subunit beta 4)
- NR0B1 (nuclear receptor subfamily 0 group B member 1)
- NR0B2 (nuclear receptor subfamily 0 group B member 2)
- PTMA (prothymosin alpha)
- RAB5A (RAB5A, member RAS oncogene family)
- SIGLEC8 (sialic acid binding Ig like lectin 8)
- SLC26A1 (solute carrier family 26 member 1)
- SPICE1 (spindle and centriole associated protein 1)
- UTP14A (UTP14A small subunit processome component)

Down-regulated or lower (17):
CREBZF, MELK, HROB, CD86, EML3, CENPC, GPLD1, PHGDH, ATXN7L1, RUVBL1, CSGALNACT2, ATP5MG, CNIH1, ETF1, APOL5, HSPH1, CWH43
